Gene list: CPC010 HCC515 6H-wortmannin-10.0
Species: Homo sapiens
Database: Enrichr library LINCS L1000 Chem Pert
Set type: genes differentially expressed after treatment with a drug or compound
Resource: https://clue.io/

Up-regulated or higher (46):
MKNK1 ITFG1 FZD1 AGO2 ADRA1A PPP1CA JAK3 NCR3 DUSP7 ESR1 NPHP4 FAM184A MEIS3P1 DSP ITGA10 EPS15 RAB3GAP1 RANBP9 ART1 ANK2 IFRD1 PTK2B EDA ECEL1 CBLL1
AIPL1 HBB PRKX ZSCAN32 ELK4 CDK10 INSL6 ITPR2 SMC1A INVS KIF1B CASKIN2 PLCE1 TRIM13 ACTL7A CLEC4A CA3 PDIA3 RNF34 PPFIBP1 POLD4

Down-regulated or lower (51):
- B4GALT7 (beta-1,4-galactosyltransferase 7)
- TEDC2 (tubulin epsilon and delta complex 2)
- ZNHIT2 (zinc finger HIT-type containing 2)
- DNAAF2 (dynein axonemal assembly factor 2)
- ZNHIT6 (zinc finger HIT-type containing 6)
- GMCL1 (germ cell-less 1, spermatogenesis associated)
- ZNF862 (zinc finger protein 862)
- TMEM248 (transmembrane protein 248)
- BCL7A (BAF chromatin remodeling complex subunit BCL7A)
- C10orf95 (chromosome 10 open reading frame 95)
- CCHCR1 (coiled-coil alpha-helical rod protein 1)
- PTPRF (protein tyrosine phosphatase receptor type F)
- ABCA5 (ATP binding cassette subfamily A member 5)
- ZNHIT3 (zinc finger HIT-type containing 3)
- ABAT (4-aminobutyrate aminotransferase)
- GMNN (geminin DNA replication inhibitor)
- DDX19A (DEAD-box helicase 19A)
- LINC00115 (long independently transcribed non-coding RNA 115)
- HTR3A (5-hydroxytryptamine receptor 3A)
- ZNF79 (zinc finger protein 79)
- RAP2A (RAP2A, member of RAS oncogene family)
- PXDC1 (PX domain containing 1)
- KDM6A (lysine demethylase 6A)
- RAI14 (retinoic acid induced 14)
- DICER1 (dicer 1, ribonuclease III)
- ERG (ETS transcription factor ERG)
- F8 (coagulation factor VIII)
- AURKA (aurora kinase A)
- DSCC1 (DNA replication and sister chromatid cohesion 1)
- KBTBD2 (kelch repeat and BTB domain containing 2)
- LINC01565 (long independently transcribed non-coding RNA 1565)
- PLEKHH3 (pleckstrin homology, MyTH4 and FERM domain containing H3)
- ICMT (isoprenylcysteine carboxyl methyltransferase)
- ZNF83 (zinc finger protein 83)
- GINS2 (GINS complex subunit 2)
- ZNF787 (zinc finger protein 787)
- HNRNPF (heterogeneous nuclear ribonucleoprotein F)
- DPF2 (double PHD fingers 2)
- AKR1C1 (aldo-keto reductase family 1 member C1)
- SH3BP5 (SH3 domain binding protein 5)
- BSPRY (B-box and SPRY domain containing)
- ARHGAP25 (Rho GTPase activating protein 25)
- COLGALT2 (collagen beta(1-O)galactosyltransferase 2)
- ARHGEF6 (Rac/Cdc42 guanine nucleotide exchange factor 6)
- AP1M2 (adaptor related protein complex 1 subunit mu 2)
- USP22 (ubiquitin specific peptidase 22)
- DEPDC1 (DEP domain containing 1)
- CLPP (caseinolytic mitochondrial matrix peptidase proteolytic subunit)
- ZNF783 (zinc finger protein 783)
- ZNF821 (zinc finger protein 821)
- HLA-DMA (major histocompatibility complex, class II, DM alpha)
